# CPC004 HA1E 24H-chlorprothixene hydrochloride-10.0

Organism: Homo sapiens
Source: Enrichr library LINCS L1000 Chem Pert
Set type: genes differentially expressed after treatment with a drug or compound
Resource: https://clue.io/

Up-regulated or higher (90):
DNAJC9, ABI2, GZMK, HHLA1, EPRS1, RPL39L, MSH6, DLGAP4, EIF1AX, CACNA1D, IVD, GNB5, ZNF329, GMNN, TASL, AKR1C1, FOXC2, PTPRF, TALDO1, HUNK, VAMP1, FAM234B, PRP4K, CBFA2T2, PPP1CA,
CACYBP, CASP6, NAXD, IGFBP1, FOXM1, DBH, FRS2, ELP4, BATF, KNG1, HUS1, CLASP2, BCKDHB, PTK2B, TRIM13, MACF1, DPT, ANXA2P1, EP400, CEP97, ACOX1, TNK2, PCLAF, ABCA6, AP1S1,
ARHGAP28, DSG2, TAPBPL, COMMD4, ERLIN1, CRISP3, STK10, ITGA2, LMO4, CCDC92, GYS1, CDK4, ATXN2L, TNFRSF11B, CYP39A1, ALG8, CTRB2, DICER1, SMC1A, GPR12, ISYNA1, ADAM28, CHRDL1, PMAIP1, BAX,
NRG1, CDK2, CLCN7, DKFZP434A062, HSPA1A, DYRK2, GPER1, APOE, CRK, CDHR1, CA12, TANC2, CTF1, CBLB, NOTCH1

Down-regulated or lower (59):
- AASS (aminoadipate-semialdehyde synthase)
- ABCA4 (ATP binding cassette subfamily A member 4)
- ACAA2 (acetyl-CoA acyltransferase 2)
- ACRV1 (acrosomal vesicle protein 1)
- ADAM17 (ADAM metallopeptidase domain 17)
- ADRB3 (adrenoceptor beta 3)
- AKR1C3 (aldo-keto reductase family 1 member C3)
- AKT1 (AKT serine/threonine kinase 1)
- ANXA11 (annexin A11)
- AP1M2 (adaptor related protein complex 1 subunit mu 2)
- AP3D1 (adaptor related protein complex 3 subunit delta 1)
- AQP7 (aquaporin 7)
- ARID5B (AT-rich interaction domain 5B)
- ART1 (ADP-ribosyltransferase 1)
- ASPH (aspartate beta-hydroxylase)
- ATF7IP (activating transcription factor 7 interacting protein)
- ATP5F1D (ATP synthase F1 subunit delta)
- ATP5MJ (ATP synthase membrane subunit j)
- BIN1 (bridging integrator 1)
- CCDC25 (coiled-coil domain containing 25)
- CCHCR1 (coiled-coil alpha-helical rod protein 1)
- CDC42EP4 (CDC42 effector protein 4)
- CDC42SE1 (CDC42 small effector 1)
- CDK19 (cyclin dependent kinase 19)
- CDKN2D (cyclin dependent kinase inhibitor 2D)
- CEACAM5 (CEA cell adhesion molecule 5)
- CENPS (centromere protein S)
- CHP2 (calcineurin like EF-hand protein 2)
- CNIH1 (cornichon family member 1)
- COL4A3 (collagen type IV alpha 3 chain)
- COPZ1 (coat protein complex I subunit zeta 1)
- CRHR1 (corticotropin releasing hormone receptor 1)
- CTBS (chitobiase)
- CXCR3 (C-X-C motif chemokine receptor 3)
- DCUN1D4 (defective in cullin neddylation 1 domain containing 4)
- DDX6 (DEAD-box helicase 6)
- DHDDS (dehydrodolichyl diphosphate synthase subunit)
- DLG3 (discs large MAGUK scaffold protein 3)
- DRAM1 (DNA damage regulated autophagy modulator 1)
- EI24 (EI24 autophagy associated transmembrane protein)
- EIF2S2 (eukaryotic translation initiation factor 2 subunit beta)
- EIF3M (eukaryotic translation initiation factor 3 subunit M)
- EPB41L1 (erythrocyte membrane protein band 4.1 like 1)
- ETV3 (ETS variant transcription factor 3)
- FLJ42627 (uncharacterized LOC645644)
- KCTD5 (potassium channel tetramerization domain containing 5)
- KLHL21 (kelch like family member 21)
- MCUR1 (mitochondrial calcium uniporter regulator 1)
- NOLC1 (nucleolar and coiled-body phosphoprotein 1)
- POU3F2 (POU class 3 homeobox 2)
- REX1BD (required for excision 1-B domain containing)
- RIGI (RNA sensor RIG-I)
- SLC5A6 (solute carrier family 5 member 6)
- STIMATE (STIM activating enhancer)
- TARBP1 (tRNA guanosine 2 -O-methyltransferase TARBP1)
- TIPARP (TCDD inducible poly(ADP-ribose) polymerase)
- URI1 (URI1 prefoldin like chaperone)
- XBP1 (X-box binding protein 1)
- ZNF821 (zinc finger protein 821)
